# CPC008 MCF7 24H-ncgc00242279-01-10.0

Organism: Homo sapiens
Source: Enrichr library LINCS L1000 Chem Pert
Set type: genes differentially expressed after treatment with a drug or compound
Resource: https://clue.io/

Up-regulated or higher (100):
- AAGAB (alpha and gamma adaptin binding protein)
- AASS (aminoadipate-semialdehyde synthase)
- ABCC5 (ATP binding cassette subfamily C member 5)
- ACAA2 (acetyl-CoA acyltransferase 2)
- ADAMTS8 (ADAM metallopeptidase with thrombospondin type 1 motif 8)
- ADCY1 (adenylate cyclase 1)
- ARHGAP19 (Rho GTPase activating protein 19)
- ARHGEF10 (Rho guanine nucleotide exchange factor 10)
- BRD3OS (BRD3 opposite strand)
- CAPRIN1 (cell cycle associated protein 1)
- CCL17 (C-C motif chemokine ligand 17)
- CCNF (cyclin F)
- CEP164 (centrosomal protein 164)
- CEP76 (centrosomal protein 76)
- CLCNKB (chloride voltage-gated channel Kb)
- CPD (carboxypeptidase D)
- DPYSL4 (dihydropyrimidinase like 4)
- DTNA (dystrobrevin alpha)
- FSD1 (fibronectin type III and SPRY domain containing 1)
- GRM4 (glutamate metabotropic receptor 4)
- HAVCR1 (hepatitis A virus cellular receptor 1)
- HTR5A (5-hydroxytryptamine receptor 5A)
- HUNK (hormonally up-regulated Neu-associated kinase)
- HUS1 (HUS1 checkpoint clamp component)
- IFNA14 (interferon alpha 14)
- IL12A (interleukin 12A)
- IL13RA1 (interleukin 13 receptor subunit alpha 1)
- IL16 (interleukin 16)
- IMPG1 (interphotoreceptor matrix proteoglycan 1)
- ITGA2B (integrin subunit alpha 2b)
- ITIH4 (inter-alpha-trypsin inhibitor heavy chain 4)
- KCNK15 (potassium two pore domain channel subfamily K member 15)
- KCNQ1 (potassium voltage-gated channel subfamily Q member 1)
- KCNQ2 (potassium voltage-gated channel subfamily Q member 2)
- KDM4A (lysine demethylase 4A)
- KERA (keratocan)
- KHSRP (KH-type splicing regulatory protein)
- KIF22 (kinesin family member 22)
- KNG1 (kininogen 1)
- KRT19P2 (keratin 19 pseudogene 2)
- KRT6A (keratin 6A)
- LAMP2 (lysosome associated membrane protein 2)
- LDHA (lactate dehydrogenase A)
- LGR4 (leucine rich repeat containing G protein-coupled receptor 4)
- LILRB3 (leukocyte immunoglobulin like receptor B3)
- LMO4 (LIM domain only 4)
- LSM14A (LSM14A mRNA processing body assembly factor)
- MARS1 (methionyl-tRNA synthetase 1)
- MEAK7 (MTOR associated protein MEAK7)
- MPP3 (MAGUK p55 scaffold protein 3)
- MVB12B (multivesicular body subunit 12B)
- NCKAP1 (NCK associated protein 1)
- NPAS2 (neuronal PAS domain protein 2)
- NPDC1 (neural proliferation, differentiation and control 1)
- NPHS1 (NPHS1 adhesion molecule, nephrin)
- NPHS2 (NPHS2 stomatin family member, podocin)
- NPRL3 (NPR3 like, GATOR1 complex subunit)
- NR4A3 (nuclear receptor subfamily 4 group A member 3)
- NRF1 (nuclear respiratory factor 1)
- NRG1 (neuregulin 1)
- NRIP3 (nuclear receptor interacting protein 3)
- NTRK2 (neurotrophic receptor tyrosine kinase 2)
- NYX (nyctalopin)
- PAH (phenylalanine hydroxylase)
- PARM1 (prostate androgen-regulated mucin-like protein 1)
- PGAM1 (phosphoglycerate mutase 1)
- PHACTR1 (phosphatase and actin regulator 1)
- PIGF (phosphatidylinositol glycan anchor biosynthesis class F)
- PMPCB (peptidase, mitochondrial processing subunit beta)
- PPFIBP2 (PPFIB scaffold protein 2)
- PPIA (peptidylprolyl isomerase A)
- PPP1CA (protein phosphatase 1 catalytic subunit alpha)
- PPP2R5B (protein phosphatase 2 regulatory subunit B'beta)
- PRPF18 (pre-mRNA processing factor 18)
- PRR16 (proline rich 16)
- PSMA7 (proteasome 20S subunit alpha 7)
- PTGES (prostaglandin E synthase)
- PTPN21 (protein tyrosine phosphatase non-receptor type 21)
- PTPRC (protein tyrosine phosphatase receptor type C)
- RGS9 (regulator of G protein signaling 9)
- RPS6KB1 (ribosomal protein S6 kinase B1)
- RTN3 (reticulon 3)
- SHTN1 (shootin 1)
- SYNRG (synergin gamma)
- TAF4 (TATA-box binding protein associated factor 4)
- TAF6 (TATA-box binding protein associated factor 6)
- TANC2 (tetratricopeptide repeat, ankyrin repeat and coiled-coil containing 2)
- TAPBPL (TAP binding protein like)
- TBC1D1 (TBC1 domain family member 1)
- TCP10L (t-complex 10 like)
- TCP11L1 (t-complex 11 like 1)
- TDRD3 (tudor domain containing 3)
- TM9SF1 (transmembrane 9 superfamily member 1)
- TSKU (tsukushi, small leucine rich proteoglycan)
- ULK2 (unc-51 like autophagy activating kinase 2)
- VAMP2 (vesicle associated membrane protein 2)
- WASHC3 (WASH complex subunit 3)
- WFDC8 (WAP four-disulfide core domain 8)
- ZBTB24 (zinc finger and BTB domain containing 24)
- ZNF33B (zinc finger protein 33B)

Down-regulated or lower (78):
- GNG11 (G protein subunit gamma 11)
- FBXO9 (F-box protein 9)
- AMT (aminomethyltransferase)
- C6orf62 (chromosome 6 open reading frame 62)
- CD207 (CD207 molecule)
- CMPK1 (cytidine/uridine monophosphate kinase 1)
- CREBZF (CREB/ATF bZIP transcription factor)
- ESRRA (estrogen related receptor alpha)
- BABAM2 (BRISC and BRCA1 A complex member 2)
- ALDH6A1 (aldehyde dehydrogenase 6 family member A1)
- ADGRB1 (adhesion G protein-coupled receptor B1)
- B3GAT1 (beta-1,3-glucuronyltransferase 1)
- GFI1B (growth factor independent 1B transcriptional repressor)
- PRKACA (protein kinase cAMP-activated catalytic subunit alpha)
- H2AC11 (H2A clustered histone 11)
- AASDHPPT (aminoadipate-semialdehyde dehydrogenase-phosphopantetheinyl transferase)
- ASIC3 (acid sensing ion channel subunit 3)
- H3C12 (H3 clustered histone 12)
- CENPM (centromere protein M)
- HADHB (hydroxyacyl-CoA dehydrogenase trifunctional multienzyme complex subunit beta)
- CACNB1 (calcium voltage-gated channel auxiliary subunit beta 1)
- APOC4 (apolipoprotein C4)
- ERBB2 (erb-b2 receptor tyrosine kinase 2)
- EPB41L1 (erythrocyte membrane protein band 4.1 like 1)
- ARL4C (ARF like GTPase 4C)
- AMZ2 (archaelysin family metallopeptidase 2)
- DHRS2 (dehydrogenase/reductase 2)
- GORASP2 (golgi reassembly stacking protein 2)
- CHD3 (chromodomain helicase DNA binding protein 3)
- FBLN5 (fibulin 5)
- DOK4 (docking protein 4)
- BLOC1S1 (biogenesis of lysosomal organelles complex 1 subunit 1)
- H4C4 (H4 clustered histone 4)
- HADH (hydroxyacyl-CoA dehydrogenase)
- DNPH1 (2'-deoxynucleoside 5'-phosphate N-hydrolase 1)
- ELOC (elongin C)
- IGFBP1 (insulin like growth factor binding protein 1)
- DR1 (down-regulator of transcription 1)
- ASGR2 (asialoglycoprotein receptor 2)
- ELP5 (elongator acetyltransferase complex subunit 5)
- PLXND1 (plexin D1)
- DUSP4 (dual specificity phosphatase 4)
- CIRBP (cold inducible RNA binding protein)
- BLNK (B cell linker)
- CDC45 (cell division cycle 45)
- CASP10 (caspase 10)
- BFAR (bifunctional apoptosis regulator)
- BAHD1 (bromo adjacent homology domain containing 1)
- CAPRIN2 (caprin family member 2)
- TICAM1 (TIR domain containing adaptor molecule 1)
- CORO1A (coronin 1A)
- ABCA6 (ATP binding cassette subfamily A member 6)
- CD7 (CD7 molecule)
- CCL18 (C-C motif chemokine ligand 18)
- CCT8L2 (chaperonin containing TCP1 subunit 8 like 2)
- CDK19 (cyclin dependent kinase 19)
- CIB2 (calcium and integrin binding family member 2)
- NPEPL1 (aminopeptidase like 1)
- FOS (Fos proto-oncogene, AP-1 transcription factor subunit)
- PIN1 (peptidylprolyl cis/trans isomerase, NIMA-interacting 1)
- HLF (HLF transcription factor, PAR bZIP family member)
- CALM1 (calmodulin 1)
- CREBBP (CREB binding lysine acetyltransferase)
- CACNB3 (calcium voltage-gated channel auxiliary subunit beta 3)
- RETREG2 (reticulophagy regulator family member 2)
- CTNND1 (catenin delta 1)
- ACTG1 (actin gamma 1)
- METRN (meteorin, glial cell differentiation regulator)
- TMCO1 (transmembrane and coiled-coil domains 1)
- CEBPE (CCAAT enhancer binding protein epsilon)
- CA12 (carbonic anhydrase 12)
- GH1 (growth hormone 1)
- BCLAF1 (BCL2 associated transcription factor 1)
- WIPI1 (WD repeat domain, phosphoinositide interacting 1)
- CPNE3 (copine 3)
- GAPDH (glyceraldehyde-3-phosphate dehydrogenase)
- CLASP2 (cytoplasmic linker associated protein 2)
- ERAP1 (endoplasmic reticulum aminopeptidase 1)
